Organism: Homo sapiens
Source: CM4AI KOLF21J CRISPRi Gene Perturbation Atlas, Harmonizome

Up-regulated genes (251):
CFAP97D2 GPRASP1 NDP TRIM50 ANKS4B ARSH SLC11A1 COX8C ZNF44 KLF17 BFSP2 FETUB CDCP2 SSMEM1 NXF3 FAM20A HOXD1 GPR75 IL21R NHLRC4 ADGRG3 HAUS2 TOMM20L LOC128125816 PTH
RBM24 CPO HES7 PGM2 IL40 RAB44 GBA3 CPA3 STARD6 OR56A4 STEAP4 CCDC82 CRHBP MAP3K19 CFAP65 PHLDB1 PNLDC1 ARHGEF15 MAN2B2 CALHM5 STXBP4 GFI1 TAS2R19 MAP1LC3C NPSR1
HMX3 FBXO24 DNAAF1 CD226 SLC5A11 OR2D3 INSRR FZD1 PITPNM3 PRKG2 ATP8B1 PTPN23 HRK CLDN16 DEPP1 NPPC KRT15 NUP98 GINS4 MSC ZSWIM2 DUXB SSBP4 LMO4 PDK4
HBZ PKD2L1 SCGB1A1 PPP1R3F TREML2 BIN2 CIMIP2B SPINK9 CD19 CEACAM21 CPNE6 CIMIP7 DNAH12 GABRR3 CAPN8 TXNDC8 KCNA1 TLR6 LEMD3 C20orf144 PAGE4 CAPN7 TRMU SPMIP1 CLDN5
IP6K3 IHO1 SLC7A3 SCN8A OR2B11 PPP1R3A PHACTR3 ANKRD30A OR51M1 KIF2B NAA11 SHB TCEA3 ZNF683 OR11A1 WFDC10A BOLA2 ZNF490 EPS15L1 EBF3 APCDD1 MYH15 HUWE1 OPTC MNX1
EPHB3 SSTR4 S100G HTRA4 SOWAHB RTL9 C1orf232 AKAP7 CHIC1 ZNF667 GOLGA6L4 CHRNA2 NRARP NT5DC4 NOL7 SCARB2 THBS1 GPAM MAGEB17 SPHKAP MYOG SUSD2 FNDC3A PGM1 UBA7
MRM2 OR7D2 TBXA2R GLYATL3 LRP10 HHEX ARHGAP17 TYR ANKRD2 CLEC14A IRF2 TMPRSS13 ELOA2 C9 STON2 NUDT18 CD300LF KRT23 ZAR1L QRFP ARL4D NDRG1 AICDA MTARC1 TMPRSS4
SLC46A2 PELI1 PDGFC CLEC18B SULT1B1 HAMP EXOC1L MYLK2 PBX2 SMAD4 PLET1 SNTN BCO1 TCERG1L TXNIP TNFRSF18 B9D2 GMFG SLITRK1 S100A5 EIF2S3B TMCO2 SYCP2 HEMK2 DMBX1
ANXA10 PSAP MT1M HSPB9 RBM39 TGM6 ZNF503 BTK MAB21L2 CHRND STX11 STRC ITGAM KATNIP FGF21 HS3ST6 PRDM9 TEX48 ACER1 NABP1 DMRTB1 MYH7B CLEC12A ZNF35 CMPK2
UTRN PDXDC1 NME2 DRC5 TMED8 SPEGNB TNFSF14 APOL2 PVRIG CASQ2 PNMA5 UBTD1 PADI6 TMCO5A CHRDL2 TMEM225 PSCA ATOH8 ESX1 NUPR1 ODAPH VSX2 PCDHGA12 HLA-DPA1 OCM
ADH1A

Silenced gene: RAB40A
